Gene set: LJP006 BT20 24H-mitoxantrone-3.33
Species: Homo sapiens
Database: Enrichr library LINCS L1000 Chem Pert
Set type: genes differentially expressed after treatment with a drug or compound
Resource: https://clue.io/

Up-regulated or higher (137):
- ACLY (ATP citrate lyase)
- ADAMTS1 (ADAM metallopeptidase with thrombospondin type 1 motif 1)
- AP1S2 (adaptor related protein complex 1 subunit sigma 2)
- APOC1 (apolipoprotein C1)
- APOLD1 (apolipoprotein L domain containing 1)
- ASPN (asporin)
- ATF3 (activating transcription factor 3)
- ATF5 (activating transcription factor 5)
- BAMBI (BMP and activin membrane bound inhibitor)
- BCHE (butyrylcholinesterase)
- BTG3 (BTG anti-proliferation factor 3)
- C1QTNF3 (C1q and TNF related 3)
- C5AR1 (complement C5a receptor 1)
- C6orf62 (chromosome 6 open reading frame 62)
- CA11 (carbonic anhydrase 11 (inactive))
- CBR3 (carbonyl reductase 3)
- CCL20 (C-C motif chemokine ligand 20)
- CCL4 (C-C motif chemokine ligand 4)
- CCN2 (cellular communication network factor 2)
- CD163 (CD163 molecule)
- CD55 (CD55 molecule (Cromer blood group))
- CDH11 (cadherin 11)
- CDKN1A (cyclin dependent kinase inhibitor 1A)
- CEACAM6 (CEA cell adhesion molecule 6)
- CEMIP (cell migration inducing hyaluronidase 1)
- CHI3L1 (chitinase 3 like 1)
- CLEC11A (C-type lectin domain containing 11A)
- CMAHP (cytidine monophospho-N-acetylneuraminic acid hydroxylase, pseudogene)
- COL11A1 (collagen type XI alpha 1 chain)
- COL13A1 (collagen type XIII alpha 1 chain)
- COL1A1 (collagen type I alpha 1 chain)
- COXFA4L2 (cytochrome c oxidase hypoxia associated subunit FA4L2)
- CPE (carboxypeptidase E)
- CRYAB (crystallin alpha B)
- CSRP2 (cysteine and glycine rich protein 2)
- CST1 (cystatin SN)
- CXCL10 (C-X-C motif chemokine ligand 10)
- CXCL14 (C-X-C motif chemokine ligand 14)
- CXCL8 (C-X-C motif chemokine ligand 8)
- CYP51A1 (cytochrome P450 family 51 subfamily A member 1)
- DNAJB9 (DnaJ heat shock protein family (Hsp40) member B9)
- DUSP1 (dual specificity phosphatase 1)
- DUSP2 (dual specificity phosphatase 2)
- EDNRA (endothelin receptor type A)
- EGR1 (early growth response 1)
- EIF5A (eukaryotic translation initiation factor 5A)
- EMP3 (epithelial membrane protein 3 (MAM blood group))
- EMX2 (empty spiracles homeobox 2)
- ENPEP (glutamyl aminopeptidase)
- ENPP1 (ectonucleotide pyrophosphatase/phosphodiesterase 1)
- FCGR3B (Fc gamma receptor IIIb)
- FKBP14 (FKBP prolyl isomerase 14)
- FST (follistatin)
- GADD45A (growth arrest and DNA damage inducible alpha)
- GADD45G (growth arrest and DNA damage inducible gamma)
- GBP1 (guanylate binding protein 1)
- GLRX (glutaredoxin)
- GLUL (glutamate-ammonia ligase)
- GOLT1B (golgi transport 1B)
- GTF2B (general transcription factor IIB)
- GUSBP3 (GUSB pseudogene 3)
- H2AC6 (H2A clustered histone 6)
- H2BC12 (H2B clustered histone 12)
- H2BC12L (H2B clustered histone 12 like)
- H2BC5 (H2B clustered histone 5)
- H2BC7 (H2B clustered histone 7)
- H4C8 (H4 clustered histone 8)
- HBEGF (heparin binding EGF like growth factor)
- HMGCS1 (3-hydroxy-3-methylglutaryl-CoA synthase 1)
- HP (haptoglobin)
- HSD11B1 (hydroxysteroid 11-beta dehydrogenase 1)
- HSD17B6 (hydroxysteroid 17-beta dehydrogenase 6)
- ICAM1 (intercellular adhesion molecule 1)
- ID2 (inhibitor of DNA binding 2)
- ID4 (inhibitor of DNA binding 4)
- IDI1 (isopentenyl-diphosphate delta isomerase 1)
- IDO1 (indoleamine 2,3-dioxygenase 1)
- IFITM1 (interferon induced transmembrane protein 1)
- IGFBP3 (insulin like growth factor binding protein 3)
- INHBA (inhibin subunit beta A)
- IRF1 (interferon regulatory factor 1)
- JUNB (JunB proto-oncogene, AP-1 transcription factor subunit)
- MAGEA3 (MAGE family member A3)
- MAGEA6 (MAGE family member A6)
- MLLT11 (MLLT11 transcription factor 7 cofactor)
- MMP10 (matrix metallopeptidase 10)
- MMP12 (matrix metallopeptidase 12)
- MS4A4A (membrane spanning 4-domains A4A)
- NCF2 (neutrophil cytosolic factor 2)
- NEFL (neurofilament light chain)
- NR4A2 (nuclear receptor subfamily 4 group A member 2)
- NTS (neurotensin)
- ODC1 (ornithine decarboxylase 1)
- PDHX (pyruvate dehydrogenase complex component X)
- PELO (pelota mRNA surveillance and ribosome rescue factor)
- PLAU (plasminogen activator, urokinase)
- PLK2 (polo like kinase 2)
- PLN (phospholamban)
- PLOD2 (procollagen-lysine,2-oxoglutarate 5-dioxygenase 2)
- PMAIP1 (phorbol-12-myristate-13-acetate-induced protein 1)
- PNP (purine nucleoside phosphorylase)
- PTN (pleiotrophin)
- PTPRG (protein tyrosine phosphatase receptor type G)
- RCAN1 (regulator of calcineurin 1)
- RGS16 (regulator of G protein signaling 16)
- RGS2 (regulator of G protein signaling 2)
- RNF167 (ring finger protein 167)
- RPL37A (ribosomal protein L37a)
- RPS21 (ribosomal protein S21)
- RRAGD (Ras related GTP binding D)
- S100A13 (S100 calcium binding protein A13)
- SAT1 (spermidine/spermine N1-acetyltransferase 1)
- SDC2 (syndecan 2)
- SERPINE2 (serpin family E member 2)
- SERPINF1 (serpin family F member 1)
- SERPINI1 (serpin family I member 1)
- SLC25A4 (solute carrier family 25 member 4)
- SNAI2 (snail family transcriptional repressor 2)
- SOD2 (superoxide dismutase 2)
- SRPRA (SRP receptor subunit alpha)
- STC1 (stanniocalcin 1)
- STK38L (serine/threonine kinase 38 like)
- TCIM (transcriptional and immune response regulator)
- TENT5A (terminal nucleotidyltransferase 5A)
- THBS1 (thrombospondin 1)
- THBS2 (thrombospondin 2)
- TIMP3 (TIMP metallopeptidase inhibitor 3)
- TMEM158 (transmembrane protein 158)
- TMEM259 (transmembrane protein 259)
- TMEM45A (transmembrane protein 45A)
- TNFSF10 (TNF superfamily member 10)
- TPP1 (tripeptidyl peptidase 1)
- TSC22D3 (TSC22 domain family member 3)
- TXNL4B (thioredoxin like 4B)
- VEGFA (vascular endothelial growth factor A)
- YRDC (yrdC N6-threonylcarbamoyltransferase domain containing)
- ZFP36L2 (ZFP36 like 2 zinc finger CCCH-type)

Down-regulated or lower (86):
- ABR (ABR activator of RhoGEF and GTPase)
- ACD (ACD shelterin complex subunit and telomerase recruitment factor)
- ADAM10 (ADAM metallopeptidase domain 10)
- ADGRG6 (adhesion G protein-coupled receptor G6)
- AHNAK (AHNAK nucleoprotein)
- AKR1B10 (aldo-keto reductase family 1 member B10)
- AKR1C1 (aldo-keto reductase family 1 member C1)
- AKR1C2 (aldo-keto reductase family 1 member C2)
- AKR1C3 (aldo-keto reductase family 1 member C3)
- ALDH2 (aldehyde dehydrogenase 2 family member)
- ANXA3 (annexin A3)
- ANXA7 (annexin A7)
- APOD (apolipoprotein D)
- ARNT2 (aryl hydrocarbon receptor nuclear translocator 2)
- ATP9A (ATPase phospholipid transporting 9A)
- BRD7 (bromodomain containing 7)
- CCNA2 (cyclin A2)
- CCNF (cyclin F)
- CDCA3 (cell division cycle associated 3)
- CENPF (centromere protein F)
- CHMP6 (charged multivesicular body protein 6)
- CLIC4 (CLIC family member 4)
- CLTA (clathrin light chain A)
- CPNE1 (copine 1)
- CSE1L (chromosome segregation 1 like)
- CTBP2 (C-terminal binding protein 2)
- CYP3A5 (cytochrome P450 family 3 subfamily A member 5)
- CYP4B1 (cytochrome P450 family 4 subfamily B member 1)
- DAG1 (dystroglycan 1)
- DAPK1 (death associated protein kinase 1)
- DNAJB1 (DnaJ heat shock protein family (Hsp40) member B1)
- DUSP3 (dual specificity phosphatase 3)
- DYNC1H1 (dynein cytoplasmic 1 heavy chain 1)
- ECPAS (Ecm29 proteasome adaptor and scaffold)
- EEF1A2 (eukaryotic translation elongation factor 1 alpha 2)
- EGFR (epidermal growth factor receptor)
- ELF3 (E74 like ETS transcription factor 3)
- FAM171A1 (family with sequence similarity 171 member A1)
- FGFR3 (fibroblast growth factor receptor 3)
- FN1 (fibronectin 1)
- FSTL1 (follistatin like 1)
- GABRP (gamma-aminobutyric acid type A receptor subunit pi)
- GLDC (glycine decarboxylase)
- HOPX (HOP homeobox)
- ID1 (inhibitor of DNA binding 1)
- IGFBP7 (insulin like growth factor binding protein 7)
- IGHD (immunoglobulin heavy constant delta)
- IGSF3 (immunoglobulin superfamily member 3)
- ITGA6 (integrin subunit alpha 6)
- JCHAIN (joining chain of multimeric IgA and IgM)
- JPT2 (Jupiter microtubule associated homolog 2)
- KAZN (kazrin, periplakin interacting protein)
- KIF1B (kinesin family member 1B)
- LGALS3BP (galectin 3 binding protein)
- LPP (LIM domain containing preferred translocation partner in lipoma)
- MGLL (monoglyceride lipase)
- MKI67 (marker of proliferation Ki-67)
- MPZL2 (myelin protein zero like 2)
- MRPL12 (mitochondrial ribosomal protein L12)
- MSLN (mesothelin)
- MYOF (myoferlin)
- NCOA6 (nuclear receptor coactivator 6)
- NOTCH2 (notch receptor 2)
- NQO1 (NAD(P)H quinone dehydrogenase 1)
- NRIP1 (nuclear receptor interacting protein 1)
- PIK3C2B (phosphatidylinositol-4-phosphate 3-kinase catalytic subunit type 2 beta)
- PLK1 (polo like kinase 1)
- PRKD3 (protein kinase D3)
- PROM1 (prominin 1)
- PSMB8 (proteasome 20S subunit beta 8)
- RGS13 (regulator of G protein signaling 13)
- RRAS2 (RAS related 2)
- SDC4 (syndecan 4)
- SETD5 (SET domain containing 5)
- SLC35E2B (solute carrier family 35 member E2B)
- SLPI (secretory leukocyte peptidase inhibitor)
- SMAD1 (SMAD family member 1)
- SORBS2 (sorbin and SH3 domain containing 2)
- SPARC (secreted protein acidic and cysteine rich)
- SPINK1 (serine peptidase inhibitor Kazal type 1)
- TACC2 (transforming acidic coiled-coil containing protein 2)
- TM9SF3 (transmembrane 9 superfamily member 3)
- TNS3 (tensin 3)
- XPO7 (exportin 7)
- ZFP36L1 (ZFP36 like 1 zinc finger CCCH-type)
- ZNF185 (zinc finger protein 185 with LIM domain)
